# TDRD12

Organism: Homo sapiens
Source: Harmonizome dataset LINCS L1000 CMAP CRISPR Knockout Consensus Signatures
Set type: gene perturbation
Association: gene-gene associations by differential expression of gene A following perturbation of gene B
Measurement: gene expression by L1000 assay

tudor domain containing 12.  (NCBI Entrez Gene Database, 91646)

Increased expression (250):
MAP7, CXCL14, ARHGAP29, CASP2, PLAAT3, MGLL, SELENOP, IPO13, S100A2, HOXC6, DYNLL1, HSPA1A, IGFBP5, CA12, PNN, LIMCH1, LAMP5, SDC2, MEIS1, SLC31A2, LRRFIP1, PPL, MGP, ZDHHC6, CCL19,
MAFB, CADM1, ADGRF5, PPP1R1A, G0S2, ACSL1, TACSTD2, DNMT3A, AGAP1, COXFA4L2, CUX1, CTSA, HMOX1, PERP, LSM5, TPPP3, RGS5, HOPX, HSPB8, ADCY1, INSR, EVA1B, GNAS, GAPDH, CST6,
RAPSN, ACKR3, PTPN13, MYO1B, EXPH5, THBS4, HEATR1, ADCY9, SFTPC, MTUS1, SPINK2, BICD2, TMT1A, RHOB, DOCK9, FARP1, ELN, CTSV, TNC, TBC1D16, LAMA5, MMP9, CNTN1, RABGGTB, STK39,
ERG, DAAM1, HOXC10, MET, PILRB, SLC30A1, PKD1P1, NPIPA1, NEAT1, PFKFB3, NINJ2, MIR22HG, FNDC3B, EXOSC4, S100A9, SPRR2B, CASP7, SEMA3F, TTC9, SWAP70, TCF4, RAPGEF5, SC5D, DEGS1, CBX6,
DLG1, PLA1A, CCL21, EIF4G1, PLK2, FBLN2, ZNF281, SASH1, EFHD1, COMP, ASPH, CYFIP2, TIMP3, ZBTB35, TTC39A, EIF2S3, FADS1, ZBTB16, RETREG2, KHDRBS3, SCAF11, NBPF10, NVL, MKNK2, ASPN,
RNASE1, SKIC2, CCNG2, ARID1A, OAS3, PANK3, EZR, BRD2, DRAM1, SLC38A1, SYBU, IGF1R, AQP5, RPRD2, MAPT, WASL, PCDH17, RETREG1, NKTR, SERPING1, RHCG, S100A8, CDV3, TBC1D9B, MAP2K1,
PHACTR2, ESR1, PRRC2A, TMEM45A, CYP2B6, PAXIP1, RRAGD, RHOD, GUCY1A1, SH3BP4, OLFM1, ACIN1, KAZN, SAFB2, GOLIM4, HMGN3, ANGPTL4, STX1A, LIMS1, MORN1, MID1IP1, DOHH, SNRNP70, AQP3, HSPA4L,
MAP7D1, CLK4, KANK1, TCEAL9, DHCR24, NFAT5, CEBPA, CHD9, RWDD1, PCOLCE, AMOTL2, RAMP1, GADD45A, CYB5R2, PNISR, TYROBP, SLC4A2, BBS1, PGS1, KMT2A, AGT, EFNA1, TTR, BCAT2, BAG1,
ECHDC3, RNF44, CFB, SLCO3A1, SLCO4A1, MAFG, SYNE1, PUM1, SIX1, ABCC5, SPRR1A, WASF3, APOE, NFIB, RRAGC, LMO2, SS18L1, F13A1, RSRC2, MCM2, SRSF10, ZNF423, DNAJA1, SLC34A2, KIAA0930,
BCL2L2, C4BPA, SLC16A6, DUSP7, CCNL2, EIF6, ZNF12, PLOD2, RARRES2, GLUL, TOB1, PAX6, BGN, TPSAB1, KLK7, BACE1, ELOC, PLEKHA1, NCK1, SLC1A3, CDR2L, WASF1, NKAIN1, KDM2A, PTK2

Decreased expression (249):
FCGBP, CASP10, ABCG2, CHEK2, PRKCA, PUF60, LGALS13, OLFM4, LPAR6, DLK1, ACTG2, GABRP, FABP7, GPR65, PLP1, PAK1, TSPAN8, TM6SF1, SRPX, FXYD5, PADI2, JCHAIN, EGR2, TFF1, PITX3,
MYBPC1, TMEM158, TCEAL2, ID1, TM9SF3, PTPRZ1, CCNB1, NTS, GPX2, CSGALNACT1, MAGEA3, HPGD, MSMB, NES, ARL14, GSAP, AKT3, CDH1, ACP3, CYP1B1, PRMT1, COG7, HMGCS2, ALDH1A1, SLAMF7,
LTF, PDE4B, ALCAM, AKR1B10, NEFH, DCXR, SYNGR3, LAPTM4B, CLEC2D, RGS10, ASNS, PBX1, PDE8B, CTSS, BLVRB, MME, DHRS2, IKBKE, OGN, CD48, DYRK4, ID4, DUOX2, CCL5, SLC4A4,
SI, CD40, KLRB1, CYBRD1, RPS4Y1, TMEM35A, NELL2, FEZ1, COL1A2, CLIC3, SLC17A6, FCER1A, CNN1, IL32, NLGN4X, CD86, OGFOD3, NAP1L3, SCN3A, FBXO11, SYNM, S100P, KLRC3, DMD, ANXA1,
CLCA1, TCF21, CRELD2, DPYD, CCR5, XK, NKG7, SLC26A3, GSDMB, CD59, MCTP1, LGALS4, TARP, SSX1, TM4SF20, OCRL, DIRAS3, GZMB, GYPC, CD1D, STX8, MAGEA12, GPD1L, NTRK2, NLRP2,
IL15, ITK, CLDN8, PMP2, ADPRM, RARRES1, ARHGAP15, IL27RA, SRD5A1, TMEM255A, XCL1, VNN1, VEGFC, LCP1, STEAP1, GIMAP4, BRINP3, PIP5K1B, GIMAP6, CREB3L1, CCL4, KIFAP3, MAGEA4, TRAT1, PHLDA1,
TPM2, KCNN4, ZNF518A, CX3CR1, GPR18, CXCL5, RTN1, CD38, ZFP36L2, GNLY, IFNG, RPS5, NMT2, MUC5AC, LMOD1, ORC1, HLA-DQA1, CD8A, TOX, KRT15, PKIA, PRKCQ, ID3, RBL1, MAGED2,
GPM6B, PTPN22, ANXA2, PDGFRA, PON3, PTGER4, ANG, RGS1, PLA2G4A, TRMT2B, TRIM36, SOX11, ACE2, PSMB3, GPN1, ANXA6, GALNT12, EDNRB, NID1, KCNMB1, ROBO1, GPR183, MTMR11, KYNU, FABP1,
APOBEC3B, SLC2A3, CYP3A5, PIK3CD, USP7, KRT20, SOX10, RRAS2, PPP3CB, FXYD3, SH3GL2, CETN2, POLR2I, ODC1, SPINT2, PLEKHB1, MIA3, SELENOW, NCAM1, PRAME, ATRAID, FCN1, HEPH, LSP1, CCR2,
FOXG1, FPGT, SUPV3L1, ARG2, HMBS, TMEM38B, ADH1C, DCUN1D4, TM4SF4, NUP37, CCT4, SCRG1, LRRN3, STAT4, SLC30A10, ALOX5AP, UQCRC2, CCR7, NAP1L2, CHAC1, CAPNS1, TXK, TRPC4, AMPH

Link: https://ncbi.nlm.nih.gov/gene/91646
